# BRD-K63787803

Organism: Homo sapiens
Source: Harmonizome dataset LINCS L1000 CMAP Chemical Perturbation Consensus Signatures
Set type: small molecule perturbation
Association: gene-small molecule associations by differential expression of gene following small molecule perturbation
Measurement: gene expression by L1000 assay

Increased expression (190):
ITGB1, HLA-DPA1, HLA-DRA, LINC01278, GLOD4, GSAP, SLC22A4, CPLANE1, SLC27A6, PRKAG2, LCP2, NOP10, MINAR1, CDKL3, PHKA1, LGI1, JAKMIP2, UBE2G1, PLXDC1, FAM234B, SH3BGRL, STC2, CCDC82, THAP10, VIM,
PTPRC, NLRP1, BRIX1, APOC1, FZD7, MCCC2, OGFRL1, ZFP2, PLAAT4, TMLHE, CAPN6, AFF4, DCAF17, MAGIX, PTH2R, TAF9, TAS2R8, CD9, CD59, ARHGAP25, ACOX3, TRIO, PTGES3, AXL, FOXF2,
TCEAL1, COA3, SERPINB1, WASHC3, ZNF280D, LINC00115, SENP7, KANK2, DDX17, CD53, FSTL1, SOAT1, PGGHG, DERA, GABRA4, TTLL7, MTHFD2L, GPSM3, PTPRK, DENND4A, ADORA2B, STK32B, ZNF571, GALNT7, RYR3,
CDCP1, SLC16A2, SLC12A6, JCHAIN, KCNJ2, GOLGA6A, SSPN, AZGP1P1, CDKN2AIP, TUSC3, DET1, HEMK2, PSG9, PCDHB1, ZNF484, CEP83, PCDH7, DGKE, ZKSCAN8, FOXF1, DZIP3, GALK2, SBSPON, FAM186A, PHLDA1,
ALG13, MDM4, KRT37, VLDLR, KLRB1, MTAP, ANXA1, ZMYND11, PTPN13, PTPRF, SMUG1, LRRC37A4P, TGIF1, APIP, CASD1, TLR7, FYB1, RPL23AP7, DOCK10, ZFX, AUH, REXO2, TRMT61B, THNSL1, BLVRB,
PLK2, LDOC1, HLA-DRB1, FGF12, KRT38, MPV17, SLC9A7, SPARCL1, SPATA7, ADCY7, POLR3G, ACSM3, PEX1, APOBEC3B, RBM28, PLIN2, KIF13A, MPHOSPH6, UBASH3A, ARHGDIB, LINC00339, DUS4L, PAAF1, NXN, CDH1,
MAP3K20, CELSR1, MORF4L2, CYP2B6, MSN, THSD4, SNX16, RRAGB, PDGFC, FBN2, APOBEC3G, GNG12, RIC3, SDAD1, MRPS14, COMMD3, YAP1, CXCL10, KRT34, PKP2, RAP1GDS1, FAM114A1, HEXA-AS1, ZNF675, CASQ2,
NARS2, UBE2K, PHC1, ACVR2B-AS1, CYTL1, PTER, MINDY3, EGLN3, ZSCAN32, WIPF1, LDLRAD4, KRABD4, ST8SIA1, ENAH, CRABP2

Decreased expression (406):
PEPD, UBE2S, KIFC1, GIT1, BLTP2, MYBL2, NFKBIL1, IHH, LIG1, PAK4, GPR137, FAM53B, ZNF768, AAMP, SEC61A1, CSK, APC2, PSMD13, CLPTM1, LMTK1, PHKG2, PEAK1, U2AF1, HNF4A, REM1,
CHRNA10, CORT, HNF1A, BTN2A3P, TRIM15, PNMA3, POLD2, TUT1, ZDHHC3, CCDC85B, CHRNB2, DAPK3, SGTA, MOSPD3, BCORL1, PCDHGA9, ARPC1B, MYBPC3, NOS2, CEBPA, GET1, SYMPK, PRPF19, GNL1, XRCC3,
OAZ2, PTCRA, DOHH, AGER, FURIN, MAP1LC3C, IQCC, CHD8, PCDHB13, SLC12A4, GRIK5, TFF1, ADGRB1, WDR62, RPS6KB2, SLC25A28, BIK, SLC35C1, TONSL, DDX50, MKI67, GNAI2, CCT7, BAK1, E2F1,
CDT1, KMT2D, ZNF446, USF2, MXD3, CLASRP, FASTKD4, CDK5RAP2, BICRA, CPTP, MATN1, GTF3C5, IP6K1, ESRRA, TRIM28, PCDHB12, TUBA8, STK11, EPN1, TFF2, CCDC9, PPP6R1, STARD3, CIRBP, PEX2,
FAAP24, P2RX3, CLDN9, VRTN, PCYT2, KCNG2, RECQL5, INTS5, DKKL1, GPRIN2, PAPPA, ATF5, RUNDC3A, TFPT, NRDC, FZR1, P3H1, B4GALT2, ARPC5L, GP9, PLLP, ZFTRAF1, ATG9A, NADSYN1, TCN1,
OXT, SNX11, ISOC2, BLMH, PODXL2, THAP3, SSNA1, SYT5, SNAPC2, PLEKHM2, GPR37L1, USP5, TRPM4, NRBP1, LIPE, TMED9, PUS3, UBN1, GAMT, KCNQ1DN, MBD3, RAD9A, TP53TG5, PSAP, PSMD3,
TRAF4, MGAT1, CLSTN3, TOP3A, UNC93B1, KPLCE, IL3RA, EIF3B, SLC12A9, DYRK1B, LRCH4, PNPLA2, ARL6IP4, BRMS1, ASF1B, PI4KB, PICK1, CDC34, TWF2, CASZ1, ACP2, PLCH2, KCNK10, AGAP2, MNMIP1,
LILRB3, CACNG5, MIIP, MYO19, CCT3, NECTIN2, PTGES2, ATP13A2, CTSD, FLRT1, MIR124-1HG, SEMA6B, CHRNA2, NSMF, KDM4A, PLPPR3, PDGFB, TAF15, PCSK1N, KIFBP, B3GNT4, TBX19, NDST2, DDX54, SPAG5,
SMARCD2, F11R, TPPP, TYRO3, RDH8, RANGAP1, FUS, INTS15, ZNF646, GDPD2, EXD3, FAM182A, PHLDB1, PPP2R1A, CELP, HOXD10, CACFD1, GPATCH3, DGAT1, POLD1, CLSTN1, GARS1, ATP6V0B, NPTXR, STARD7,
RBM38, CCNL2, SFXN3, RASSF7, CXXC1, INTS1, TUBA3D, EEF1A2, PTGIR, DOLPP1, PRRC2A, GUCA1B, HROB, UBE4B, TIMP2, EEF2, AGPAT2, KAT6A, CHAT, IKBKG, MRM1, TMEM59L, NCAPH, GPR173, MMP17,
TSEN34, TUBA4B, PKMYT1, ITGA2B, DLST, NCR2, S100G, MGAT3, SIDT2, URGCP, POU5F1B, ATP5F1D, TOM1L2, B4GAT1, PYGB, MC1R, ELK1, EXTL3, OR3A3, BMP8A, DCPS, PCDH1, PCDH9, ITPKC, MISP,
ASIC2, CEP131, GPAA1, CYP4F12, CYTH2, ACOT7, THOP1, SNRNP70, BRSK2, USP39, RPS9, TMPRSS5, PRSS53, TOP6BL, GHSR, WDR4, AURKB, TSSC4, GBF1, KLHL25, RABL6, CCT6A, LANCL2, AKIRIN1, HOXD11,
RXRB, NOC2L, MAP2K2, ALS2CL, ATP6V1A, CIDEC, TAOK2, PRKCG, ANKRD53, AP2M1, ZFHX2, IL22, WIPI2, CSF3, ILRUN, ILKAP, ARF5, BUD23, RANBP6, DSPP, GLP1R, TOX4, TRAFD1, BRPF1, IMPDH2,
SUPT6H, SAMD4B, TELO2, PCDHB6, ACVR2A, GFUS, ENTPD6, RECQL4, KCTD2, GSK3A, B9D2, NAP1L4, OXCT2, GNB5, PAQR4, PITX3, LRP3, RHBDD3, GH2, PLD3, SLC16A8, MAP1S, MEPCE, VRK3, OR2S2,
POMT2, TCAF1, SH2B2, TTR, ARID3B, YKT6, KCNA10, SLC39A1, TLL2, LSM5, COLQ, PLK1, RGS6, SARS2, DTX3, TTC23, MAST3, ALOXE3, KCNIP2, INS, TMEM259, TRAF2, BMP7, ETV7, DNASE1L2,
ERCC2, APMAP, CYP2W1, USP19, DAXX, RAPGEFL1, GAA, PSMD4, SLC1A5, GSTZ1, MAPKBP1, ALKBH4, PPIG, SOX2, TCF15, SUPT5H, THOC1, MAVS, ELAVL3, TROAP, EML2, IBA57, TUBB3, DUSP9, AMH,
UQCRC1, GDAP1L1, CENPO, GLDC, AP2S1, NXF3
